Organism: Homo sapiens
Source: Enrichr library Microbe Perturbations from GEO
Set type: genes differentially expressed after infection
Resource: http://www.ncbi.nlm.nih.gov/geo/

Up-regulated or higher (314):
ABO, ACTN3, ADAMTS19, ADH1B, ADIG, AKR1C8, ALDOAP2, ALG1L1P, ALPG, AMER3, ANKRD1, ANKRD20A12P, ANKRD20A8P, ANKRD30A, ANKRD36, ANKRD36C, ANO4, ANP32D, ANXA2P1, ARHGAP22, ATP2B2, B3GNT8, BCL11A, BHMT2, BIRC8,
BPIFA3, BTF3P11, C11orf40, C22orf23, C6orf58, CA8, CABP2, CACNG1, CADM2, CALCA, CALML6, CAMK2A, CAMP, CCDC181, CCL24, CCN3, CD209, CD40, CDH13, CDH22, CDH8, CDHR1, CEBPA-DT, CEP170P1, CFAP144,
CFAP144P1, CHAC1, CIMIP1, CIROZ, CLCNKA, CLDN6, CLEC4F, CLYBL, CMKLR2, CNTNAP5, CRIP1, CTCFL, CTH, CTSW, CTXN3, CUX2, CXCL3, CYP8B1, CYTH4, DAOA-AS1, DCLK3, DDIT3, DNM1P35, DOCK8-AS1, DPY19L2,
DPY19L2P1, DPY19L2P2, DRG1, EFCC1, EIF1AY, ENO4, EPS8L1, EYS, FADS6, FAM167A, FAM25C, FAM86C1P, FKBP6, FLJ11292, FLJ31713, FLJ32154, FLJ34521, FLJ38894, FLJ40536, FLJ41733, FLJ44874, FLJ90680, FOXG1, FRG2C, FSCN2,
GAGE1, GIPC3, GNMT, GPC3, GPR156, GPS2, GPX2, GSTA1, GTSF1L, GYPE, GZMM, H2BC3, H4C7, HAPLN2, HOXC10, HOXC5, HSP90AA2P, HSP90AA4P, HSP90AA5P, HSP90AA6P, HSP90AB1, HSP90AB2P, HSP90B2P, ICMT-DT, IDI1,
IHO1, IL11, IL40, INHBA, INHBE, KCNJ6, KIR2DS5, KIT, KLK2, KRT17P5, KRT34, KRT6A, KRT6B, KRTAP5-10, L3MBTL4, LAD1, LCE3D, LGALS9, LHFPL7, LINC01551, LINC01699, LINC02901, LINC02913, LIPG, LOC100129476,
LOC100132686, LOC100133106, LOC100506571, LOC100506990, LOC101928673, LOC401010, LOC441956, LOC729866, LOC84843, LRRC10, LRRC37A6P, LURAP1L, LY96, MAGEA5P, MAGEA8, MAL2, MCHR1, MGC70870, MINDY1, MIR101-1, MIR147A, MIR218-1, MIR218-2, MIR29A, MIR320C1,
MIR516B1, MIR519A1, MIRLET7A2, MPLKIP, MSMO1, MT1E, MT1HL1, MT1IP, MT1L, MT4, MTHFD2, MUC6, MUTYH, MYL12B, MYOG, NHLH1, NLRP7, NPM2, OAZ3, OCR1, OLFML1, ONECUT2, OR1A1, OR1F2P, OR1S2,
OR2T27, OR4D6, OR51V1, OR6B2, OR9A2, PAGE2B, PAIP1, PDHA2, PEBP4, PFN1P2, PIK3R5, PITX1-AS1, PLPPR5, PPIL6, PRAMEF20, PRDM16-DT, PRM2, PSAT1, PYY, RGS17, RNA18S5, RNU5A-1, ROBO2, RPH3A, RPL13AP20,
RPL13AP6, RPL23AP64, RSPH6A, RTL3, RTP3, S100A5, SARS1, SC5D, SEPTIN1, SERPINA9, SIRPB2, SLC25A51P1, SLC35G3, SLC7A11, SLC8A2, SLCO4A1, SLCO4C1, SNAI3-AS1, SNCA, SNORA19, SNORA35, SNORA36A, SNORD116-1, SNORD116-12, SNORD116-14,
SNORD116-18, SNORD116-2, SNORD116-22, SNORD116-4, SNORD116-6, SNORD42A, SNORD45A, SNORD50B, SORCS3, SPANXA2-OT1, SPX, SST, ST13P4, ST13P5, ST8SIA6, STAC2, STEAP1, SUGT1P3, SULF1, SUMO1, SUMO1P3, SUMO4, SURF6, SVOP, SYN2,
SYT14P1, TAC4, TAS2R19, TAS2R43, TCAP, TCEAL2, THPO, TMCC3, TMED10P1, TMEM200A, TMEM63C, TMPRSS13, TMSB4XP6, TNFRSF18, TNFSF11, TOPAZ1, TPI1P2, TPM4, TPT1, TPTE2, TRIM71, TSLIG1, TSSK2, TSSK3, TTC24,
TUBA3E, TUBB7P, UBE2M, UCN3, XAGE5, ZAR1, ZBED2, ZFTA, ZNF321P, ZNF429, ZNF556, ZNF578, ZNF718, ZNRF3-AS1

Down-regulated or lower (286):
ACACB, ACADVL, ADAM21, ADAM21P1, ADAMTS18, ADGRB3, ADGRL2, ADHFE1, AKR1C1, AMOT, ANG, ANKRD26P1, AP4S1, APIP, APOD, APOL1, AR, ARHGAP28, ARMCX4, ARPC4-TTLL3, ARRB1, ASIC1, ATP2B4, ATPSCKMT, BANK1,
BCHE, BCO1, BIVM, BMP1, C17orf58, CALCRL, CCN4, CD34, CDH1, CFAP119, CFHR2, CFI, CHST15, CMTM4, COX7B, COXFA4, CPA5, CPNE4, CR1L, CSGALNACT1, CUZD1, CXCL12, CYP1B1, CYP3A4, CYP4A11,
DDO, DEFB128, DENND11, DENND2A, DHRS3, DNAJC14, DUSP6, DZANK1, EFHC1, EHHADH, EME1, EML6, ENDOD1, EPHA5, EPHX4, ERV3-1, FAH, FAM156B, FCGR2A, FDPS, FGB, FLJ44124, FLJ44896, FRMD4B, FZD3,
GABRQ, GAGE2E, GALNT4, GASK1B, GCA, GDPD3, GLB1L, GPC6, GPLD1, GPR146, GPR37, H2AC14, H2BC10, HCG4, HFE, HK2, HOXA1, HSD11B1, HSD17B14, IFIT2, IFIT3, IGFL3, IL26, KBTBD7, KDM3A,
KMO, LINC00260, LINC00955, LINC01555, LIPK, LOC100420587, LOC100507388, LPCAT1, LRP2, LRP2BP, MAF, MBOAT1, METTL21EP, MFNG, MGST2, MIR1-1, MIR137, MIR146A, MIR15B, MIR21, MIR26A2, MIR30D, MIR323A, MIR382, MIR9-2HG,
MIRLET7F2, MMUT, MTLN, MTNR1A, MXRA5, MYH1, NAGA, NAP1L2, NCOR1P1, NIT1, NLGN1, NLRP11, NME6, NOP9, NPY1R, NTRK3, NTS, OARD1, OGA, OR1D5, OR2G3, OR4K1, OR4M2, OR52I2, OR52K3P,
OR5H6, OR7A10, OTUD7B, PAAF1, PAQR7, PARG, PCDH18, PCDHB10, PCDHB15, PCDHB2, PCDHB3, PCDHB4, PCDHB5, PCDHB6, PCDHGB4, PCK1, PDE7B, PLA2G2A, PLCD4, PLEKHA2, PLEKHM1, POU1F1, PPP2R3A, PRO2964, PRRX1,
PRSS58, PSG2, PSG8, PSORS1C3, PUS10, R3HCC1, RAPGEF4, RARRES1, REG3A, REP15, RFTN2, RFX3, ROCK1P1, RORA, RPL34-DT, RSRP1, RTBDN, SCIN, SDC3, SEC31B, SEMA4B, SEMA6A, SERPINB4, SERPINB7, SFRP4,
SH2B1, SIM1, SIMC1, SIRPB1, SLC16A14, SLC16A4, SLC16A9, SLC22A16, SLC26A3, SLC2A12, SLC30A10, SLC35D1, SLC44A3, SLC6A17, SLC6A6, SLITRK3, SLITRK4, SLITRK6, SMR3A, SNORA56, SNORA75, SNORD114-6, SNORD115-12, SNORD115-20, SNORD115-26,
SNORD115-29, SNORD115-39, SNORD115-43, SNORD115-7, SNORD115-9, SNORD59B, SNORD60, SNORD61, SNX33, SORL1, SPANXN3, SPRR2D, SPRY3, SPTLC3, STEAP1B, STK31, SUOX, SYNPO2, TACC3, TBC1D2B, TENT5A, TFAP2A-AS1, TGFB3, TIPE1, TLCD4,
TM4SF18, TMEM107, TMEM168, TMEM229B, TMEM37, TMSB15A, TNFRSF11B, TNFSF10, TOB2, TP63, TRIB2, TSR2, TXNIP, UCN2, UIMC1, USP17L6P, VNN2, VPS54, VTRNA1-2, VWA5A, WBP1L, WDR54, WDR91, WWC2-AS2, YPEL1,
ZBTB42, ZBTB9, ZC2HC1B, ZNF35, ZNF443, ZNF502, ZNF705A, ZNF763, ZNF781, ZNF83, ZSCAN29

Set: polyomavirus JC virus (JCV), SVG-10B1 clone_human_fetal glial cells_GDS4852_microbe:123
Study: GDS4852
